Gene set: LJP005 BT20 3H-CYT387-10
Species: Homo sapiens
Database: Enrichr library LINCS L1000 Chem Pert
Set type: genes differentially expressed after treatment with a drug or compound
Resource: https://clue.io/

Up-regulated or higher (47):
ACSS3, ANXA5, ATP2B4, CDC42BPA, CHST1, CKAP4, COL6A1, DUSP4, DUSP6, ENO1, ENO2, EREG, FLNA, FOSL1, G0S2, HLA-B, HLA-G, HMGA1, HSD11B1, HUWE1, IDS, IER3, IFITM3, IGFBP2, ITGA3,
ITGB1, LAMB2, LAMB3, LGALS1, LRRFIP1, MACF1, MLPH, NRP1, OBSL1, OSBPL10, PAPSS1, PGC, PHLDA1, PLVAP, PRAME, PRKAR1A, RGCC, S100A2, SERPINB2, STX1A, SYNJ2, VEGFA

Down-regulated or lower (59):
- GATM (glycine amidinotransferase)
- NAT1 (N-acetyltransferase 1)
- DNMT3B (DNA methyltransferase 3 beta)
- ZFP36L2 (ZFP36 like 2 zinc finger CCCH-type)
- IL7R (interleukin 7 receptor)
- ADD3 (adducin 3)
- CRYAB (crystallin alpha B)
- NRIP1 (nuclear receptor interacting protein 1)
- TRIM29 (tripartite motif containing 29)
- HMMR (hyaluronan mediated motility receptor)
- SLC38A1 (solute carrier family 38 member 1)
- CENPU (centromere protein U)
- TMEM243 (transmembrane protein 243)
- CSRP2 (cysteine and glycine rich protein 2)
- GATA2 (GATA binding protein 2)
- GADD45B (growth arrest and DNA damage inducible beta)
- SERINC5 (serine incorporator 5)
- LRRN3 (leucine rich repeat neuronal 3)
- ZNF423 (zinc finger protein 423)
- SCGB2A2 (secretoglobin family 2A member 2)
- AKAP12 (A-kinase anchoring protein 12)
- CBR3 (carbonyl reductase 3)
- GALC (galactosylceramidase)
- CCNE2 (cyclin E2)
- AURKA (aurora kinase A)
- CENPA (centromere protein A)
- MAT2A (methionine adenosyltransferase 2A)
- KIF23 (kinesin family member 23)
- XBP1 (X-box binding protein 1)
- SH3TC1 (SH3 domain and tetratricopeptide repeats 1)
- PELI1 (pellino E3 ubiquitin protein ligase 1)
- SGK1 (serum/glucocorticoid regulated kinase 1)
- BAMBI (BMP and activin membrane bound inhibitor)
- SORL1 (sortilin related receptor 1)
- SLC25A13 (solute carrier family 25 member 13)
- FZD7 (frizzled class receptor 7)
- YKT6 (YKT6 vesicular SNARE protein)
- TTC39A (tetratricopeptide repeat domain 39A)
- SLC1A1 (solute carrier family 1 member 1)
- TBP (TATA-box binding protein)
- KRT14 (keratin 14)
- NDC80 (NDC80 kinetochore complex component)
- ZHX2 (zinc fingers and homeoboxes 2)
- PAPSS2 (3'-phosphoadenosine 5'-phosphosulfate synthase 2)
- ZBTB18 (zinc finger and BTB domain containing 18)
- DEPP1 (DEPP autophagy regulator 1)
- LCN2 (lipocalin 2)
- CEMIP (cell migration inducing hyaluronidase 1)
- RETREG1 (reticulophagy regulator 1)
- VTCN1 (V-set domain containing T cell activation inhibitor 1)
- ADI1 (acireductone dioxygenase 1)
- PLK1 (polo like kinase 1)
- INSIG1 (insulin induced gene 1)
- SNAP25 (synaptosome associated protein 25)
- KRT20 (keratin 20)
- RND3 (Rho family GTPase 3)
- MME (membrane metalloendopeptidase)
- CDKN1B (cyclin dependent kinase inhibitor 1B)
- CD24 (CD24 molecule)
